# Eed (DataSet_11_261)

Organism: Mus musculus
Source: KnockTF
Method: differential expression after knockdown or knockout of a transcription factor or cofactor; direction is not given

Most changed genes, in the source's order (200):
Nkx2-5, Cdkn2a, Nkx2-3, Nkx2-4, Gm6644, Krt4, En2, Vax1, Barx1, Zswim2, Kera, Foxe1, Vax2, Tfap2d, Six6, Foxg1, Lhx8, Psapl1, Six3, Otx2, Mup14, Eddm3b, Gsc, Mcpt4, Bsx,
Cma1, Atp6v1b1, Krt6a, Esx1, Cpa3, Lrrc14b, Tpsb2, Foxd4, Oc90, Elovl3, Khdc1c, S100a14, Tbx5, Pdx1, Cnfn, Emx1, Cdkn2b, Dkk4, Rbmxl2, Tnmd, Hhla1, Gsc2, BB014433, Gsdmcl-ps, Or2h1,
Wfdc6a, Hand2, Krt15, Fezf1, Krtdap, Gm5150, Cnpy1, Dlx6, Matn1, Trex2, Kcna7, 3110039M20Rik, Krt14, Chrnd, Serpinb10, Npw, Gykl1, Prg3, Gm13272, Col6a6, Tal1, Eda2r, Tgtp2, Bglap2, Cyp7a1,
Psca, Mcpt8, Upk3b, Dlx4, Klhdc7b, Upk1b, Fezf2, Aqp2, Gfral, Ropn1, Habp2, Defb23, Gsta2, Cd207, Sim2, Abra, Mup9, Nr2e1, Ldlrad1, Rxfp4, Angptl1, Cdh16, Lcn12, Zdhhc11, Aknad1,
Npm3-ps1, Gm20854, Krt5, Anxa8, Spata31d1b, Pon1, Gvin1, Ppm1n, Cav3, Apol7a, Mmp13, Pom121l2, Prss16, Trp73, Macc1, Bpifa1, Scgb1b27, Prss34, Cyp2w1, Hoxb13, Vmn1r86, Igbp1b, Acan, Abca16, Serpinb1c,
Trim55, Gdf15, Selp, Akr1c18, Or10g1b, Mmp3, Tbr1, Tac2, Aspn, Gtsf1l, Krt77, Smpx, Gfi1, Mbl2, Pou5f1, Gata3un, Or8s5, Dmrta2, Gsdmc4, Tbc1d21, Or4e5, Cytl1, Krt71, Ear2, H2-T5,
Calml3, Neu4, Sowahd, Tnn, Zc2hc1b, Xirp2, Eomes, Tcl1b2, Ripk4, Otop1, Adam30, Ttn, Ifit1, F2rl1, Duxf4, Gabrd, Vmn2r86, Gipc3, Otud6a, Gm5082, Iapp, Myo7a, Pitx2, AF067063, Ostn,
Dct, Gm4956, Krtap5-2, Abi3bp, Fgf3, Matn3, Inhbe, Tal2, Myot, Cyp2ab1, Myh3, Foxl2, Actc1, Ocm, Grpr, Pax1, Myod1, Or2v1, Krt17, Tcf21, G6pc1, Thbs4, Lsmem1, Or7e166, Siglec15
